Gene list: Drospirenone_A-427
Species: Homo sapiens
Database: Harmonizome dataset Tahoe Therapeutics Tahoe 100M Perturbation Atlas
Description: Drospirenone perturbation in A-427 cell line (Tahoe Therapeutics)
Set type: drug perturbation
Association: gene-drug perturbation associations by differential expression of gene following drug perturbation
Measurement: gene expression by RNA-seq

Increased expression (100):
EEF2, SRRM2, HSP90AB1, HSPA9, MTHFD2, PCBP2, RPL3, HNRNPA2B1, NONO, HNRNPA1, KMT2D, CPNE1, YBX3, LOC112694756, NUMA1, TAF15, ARID1A, TPM3, HIVEP2, EEF1G, MYH9, YBX1, HUWE1, WNK1, DST,
EIF4G1, EIF4B, NCAPD2, CCN2, RRM2, CEP250, SET, NCOR2, YAP1, DBN1, PLEC, HDGF, PFN1, HNRNPA3, TMSB10, NOLC1, TPI1, FXR1, CPOX, PABPC1, BRD2, CNBP, UAP1, CRIM1, TCOF1,
UBR4, HSPA8, YEATS2, SMC1A, INCENP, CEP192, TRA2B, AGAP1, PRKAR1A, EIF4A2, EEF1A1, PDCD6, NFE2L1, SON, TNIP1, CENPF, GSE1, PCM1, CMIP, EGR1, MDM2, SFTPA2, RAB6A, PRRC2A, MPRIP,
SREBF2, PSMD11, HNRNPH1, SEPTIN2, TRIO, DDX39B, MSN, ACLY, DIDO1, MTCL1, ADAR, MAP1LC3B, RPL23, CAP1, NR4A1, TNRC18, DYNC1H1, HNRNPUL2, VPS72, MSH6, PNN, ADAM17, BRD4, AARS1, HLA-A

Decreased expression (100):
- SEMA3A (semaphorin 3A)
- GAPDH (glyceraldehyde-3-phosphate dehydrogenase)
- VIM (vimentin)
- MMP12 (matrix metallopeptidase 12)
- PDE4D (phosphodiesterase 4D)
- PCDH7 (protocadherin 7)
- ANKRD12 (ankyrin repeat domain 12)
- SMURF2 (SMAD specific E3 ubiquitin protein ligase 2)
- NLGN1 (neuroligin 1)
- SLC38A2 (solute carrier family 38 member 2)
- ZNF804A (zinc finger protein 804A)
- CLDN1 (claudin 1)
- EHBP1 (EH domain binding protein 1)
- LRRTM4 (leucine rich repeat transmembrane neuronal 4)
- TAS2R14 (taste 2 receptor member 14)
- BCHE (butyrylcholinesterase)
- DCBLD2 (discoidin, CUB and LCCL domain containing 2)
- SERPINB2 (serpin family B member 2)
- DPYD (dihydropyrimidine dehydrogenase)
- CUBN (cubilin)
- STARD4 (StAR related lipid transfer domain containing 4)
- HSPA5 (heat shock protein family A (Hsp70) member 5)
- HMGA2 (high mobility group AT-hook 2)
- TFPI (tissue factor pathway inhibitor)
- HSP90B1 (heat shock protein 90 beta family member 1)
- JMJD1C (jumonji domain containing 1C)
- TPT1 (tumor protein, translationally-controlled 1)
- CCND1 (cyclin D1)
- RASAL2 (RAS protein activator like 2)
- ROBO2 (roundabout guidance receptor 2)
- NAP1L1 (nucleosome assembly protein 1 like 1)
- DLC1 (DLC1 Rho GTPase activating protein)
- SEMA3C (semaphorin 3C)
- MTAP (methylthioadenosine phosphorylase)
- IFIH1 (interferon induced with helicase C domain 1)
- TMEM123 (transmembrane protein 123)
- ZBTB20 (zinc finger and BTB domain containing 20)
- BIRC3 (baculoviral IAP repeat containing 3)
- KLF6 (KLF transcription factor 6)
- TM4SF1 (transmembrane 4 L six family member 1)
- AHNAK (AHNAK nucleoprotein)
- MGAT4C (MGAT4 family member C)
- PTPRZ1 (protein tyrosine phosphatase receptor type Z1)
- ARL6IP1 (ARL6 interacting reticulophagy regulator 1)
- VMP1 (vacuole membrane protein 1)
- HSP90AA1 (heat shock protein 90 alpha family class A member 1)
- ALDH1A1 (aldehyde dehydrogenase 1 family member A1)
- CANX (calnexin)
- TAF1D (TATA-box binding protein associated factor, RNA polymerase I subunit D)
- CDK17 (cyclin dependent kinase 17)
- SCD (stearoyl-CoA desaturase)
- ITGB1 (integrin subunit beta 1)
- CMSS1 (cms1 ribosomal small subunit homolog)
- SMCHD1 (structural maintenance of chromosomes flexible hinge domain containing 1)
- ADGRG6 (adhesion G protein-coupled receptor G6)
- NABP1 (nucleic acid binding protein 1)
- SEC62 (SEC62 preprotein translocation factor)
- GPHN (gephyrin)
- GNAS (GNAS complex locus)
- CARD16 (caspase recruitment domain family member 16)
- BIRC2 (baculoviral IAP repeat containing 2)
- RIMS2 (regulating synaptic membrane exocytosis 2)
- HSPD1 (heat shock protein family D (Hsp60) member 1)
- RPS8 (ribosomal protein S8)
- RAB1A (RAB1A, member RAS oncogene family)
- SYT1 (synaptotagmin 1)
- RPL26 (ribosomal protein L26)
- MAP4 (microtubule associated protein 4)
- EIF4G3 (eukaryotic translation initiation factor 4 gamma 3)
- RSL1D1 (ribosomal L1 domain containing 1)
- NF1 (neurofibromin 1)
- RPS2 (ribosomal protein S2)
- CELF2 (CUGBP Elav-like family member 2)
- RPS27A (ribosomal protein S27a)
- MYL12B (myosin light chain 12B)
- SRGAP1 (SLIT-ROBO Rho GTPase activating protein 1)
- CXADR (CXADR cell adhesion molecule)
- NIPBL (NIPBL cohesin loading factor)
- ZNF217 (zinc finger protein 217)
- ROCK2 (Rho associated coiled-coil containing protein kinase 2)
- EDN1 (endothelin 1)
- RPS24 (ribosomal protein S24)
- BRAF (B-Raf proto-oncogene, serine/threonine kinase)
- ERBIN (erbb2 interacting protein)
- AP3B1 (adaptor related protein complex 3 subunit beta 1)
- MYPN (myopalladin)
- DDX5 (DEAD-box helicase 5)
- OSBPL8 (oxysterol binding protein like 8)
- CSE1L (chromosome segregation 1 like)
- HMGB1 (high mobility group box 1)
- DHX36 (DEAH-box helicase 36)
- BPTF (bromodomain PHD finger transcription factor)
- NFAT5 (nuclear factor of activated T cells 5)
- LMO7 (LIM domain 7)
- ANKHD1 (ankyrin repeat and KH domain containing 1)
- IPO7 (importin 7)
- RPL34 (ribosomal protein L34)
- SBF2 (SET binding factor 2)
- RSRC1 (arginine and serine rich coiled-coil 1)
- AP3S1 (adaptor related protein complex 3 subunit sigma 1)
